# BRD-K17743125_belinostat_HCC515_24_h_1.11_um

Organism: Homo sapiens
Source: Harmonizome dataset LINCS L1000 CMAP Signatures of Differentially Expressed Genes for Small Molecules
Set type: small molecule perturbation
Association: gene-small molecule associations by differential expression of gene following small molecule perturbation
Measurement: gene expression by L1000 assay

Increased expression (83):
- OAS1 (2'-5'-oligoadenylate synthetase 1)
- ISG15 (ISG15 ubiquitin like modifier)
- MAN2B1 (mannosidase alpha class 2B member 1)
- P4HA1 (prolyl 4-hydroxylase subunit alpha 1)
- IFT20 (intraflagellar transport 20)
- ALCAM (activated leukocyte cell adhesion molecule)
- CCNG2 (cyclin G2)
- HSBP1 (heat shock factor binding protein 1)
- F2RL1 (F2R like trypsin receptor 1)
- PTTG1IP (PTTG1 interacting protein)
- TPP1 (tripeptidyl peptidase 1)
- VAT1 (vesicle amine transport 1)
- IFI44L (interferon induced protein 44 like)
- SLC2A5 (solute carrier family 2 member 5)
- STC1 (stanniocalcin 1)
- CD24 (CD24 molecule)
- SH3BGRL3 (SH3 domain binding glutamate rich protein like 3)
- MAP1LC3B (microtubule associated protein 1 light chain 3 beta)
- DPYSL2 (dihydropyrimidinase like 2)
- TSPAN13 (tetraspanin 13)
- ASMTL (acetylserotonin O-methyltransferase like)
- MARCKS (myristoylated alanine rich protein kinase C substrate)
- EIF1AY (eukaryotic translation initiation factor 1A Y-linked)
- DMTF1 (cyclin D binding myb like transcription factor 1)
- IFITM1 (interferon induced transmembrane protein 1)
- CLIC3 (CLIC family member 3)
- RABAC1 (Rab acceptor 1)
- CDA (cytidine deaminase)
- PNMA2 (PNMA family member 2)
- ADK (adenosine kinase)
- RASGRP1 (RAS guanyl releasing protein 1)
- EFNB2 (ephrin B2)
- SELENOP (selenoprotein P)
- FABP4 (fatty acid binding protein 4)
- AKR1C2 (aldo-keto reductase family 1 member C2)
- INHBA (inhibin subunit beta A)
- KLF6 (KLF transcription factor 6)
- DPP4 (dipeptidyl peptidase 4)
- MAN1A1 (mannosidase alpha class 1A member 1)
- GET1 (guided entry of tail-anchored proteins factor 1)
- METRN (meteorin, glial cell differentiation regulator)
- RPS4Y1 (ribosomal protein S4 Y-linked 1)
- SOX9 (SRY-box transcription factor 9)
- ABCG2 (ATP binding cassette subfamily G member 2 (JR blood group))
- TSPAN7 (tetraspanin 7)
- CYFIP2 (cytoplasmic FMR1 interacting protein 2)
- PRAF2 (PRA1 domain family member 2)
- LPCAT1 (lysophosphatidylcholine acyltransferase 1)
- CHPT1 (choline phosphotransferase 1)
- PTBP2 (polypyrimidine tract binding protein 2)
- RDH11 (retinol dehydrogenase 11)
- MNAT1 (MNAT1 component of CDK activating kinase)
- MX1 (MX dynamin like GTPase 1)
- MARCKSL1 (MARCKS like 1)
- AQP1 (aquaporin 1 (Colton blood group))
- CFD (complement factor D)
- MBOAT7 (membrane bound acylglycerophosphatidylinositol O-acyltransferase MBOAT7)
- AKR1C3 (aldo-keto reductase family 1 member C3)
- IFI6 (interferon alpha inducible protein 6)
- TFPI (tissue factor pathway inhibitor)
- PCDH9 (protocadherin 9)
- GPM6B (glycoprotein M6B)
- RHOB (ras homolog family member B)
- GNAI1 (G protein subunit alpha i1)
- 1060P11.3
- IFI27 (interferon alpha inducible protein 27)
- SLC46A3 (solute carrier family 46 member 3)
- DUSP6 (dual specificity phosphatase 6)
- AKR1C1 (aldo-keto reductase family 1 member C1)
- SLC1A1 (solute carrier family 1 member 1)
- MSX1 (msh homeobox 1)
- LEF1 (lymphoid enhancer binding factor 1)
- IRF7 (interferon regulatory factor 7)
- IFI44 (interferon induced protein 44)
- ARMCX6 (armadillo repeat containing X-linked 6)
- DHRS7 (dehydrogenase/reductase 7)
- CTSD (cathepsin D)
- LIPA (lipase A, lysosomal acid type)
- HGF (hepatocyte growth factor)
- CHIC2 (cysteine rich hydrophobic domain 2)
- VDAC1 (voltage dependent anion channel 1)
- SALL1 (spalt like transcription factor 1)
- NECTIN3 (nectin cell adhesion molecule 3)

Decreased expression (64):
ADI1, APOBEC3B, AUTS2, CAPN1, CCL2, CEP55, COL4A5, COL4A6, CSF2RB, DPT, EFS, EHF, EIF4A1, EPHA3, GPX1, GTPBP8, HLA-DQA1, HMGB2, HOXB6, IDO1, IL6ST, IL7R, IRS2, JCHAIN, KEAP1,
KIF20A, KIF4A, KIT, KLF4, KLK10, LMNB1, LRIG1, LTF, M6PR, MBP, ME2, MELK, MFAP5, NLRP2, PDE4B, PLCB4, PLK1, PPFIBP2, PRC1, PRKAR2B, RHOBTB3, RIN2, RPL10, RPL39L, RRM2,
RXYLT1, SELL, SULF1, SUV39H1, TFRC, TIMELESS, TNFSF10, TNPO1, TOP2A, TPM4, TRIM29, TRIP6, VTCN1, ZMYND11
